# CPC014 A549 6H-BRD-A11702965-10.0

Organism: Homo sapiens
Source: Enrichr library LINCS L1000 Chem Pert
Set type: genes differentially expressed after treatment with a drug or compound
Resource: https://clue.io/

Up-regulated or higher (81):
ADAP1 ADCY9 AOX1 ARHGAP11A ARHGAP19 BBIP1 BTF3P11 CEP72 CLCNKB CPA2 CPSF7 DDAH1 DKFZP434A062 DNAH3 DYNC1LI2 EID1 ENPP4 FBLN2 FUBP1 HNRNPA3 HNRNPD IFI44L IGF2R IGFALS IGSF3
IL13RA1 IL22RA1 INF2 ING1 ITCH ITGA2B ITGA7 ITPR1 ITSN1 JUN KCNH6 KDM4A KIF1B KIF22 KRT31 KRT4 LIMK2 LOX LPCAT4 MAP2K2 MAPRE3 MEIS3P1 MT1G MTMR7 NBR1
NCAM1 NCAPD2 NCR3 NEMP1 NEU2 NOS2 NPAS1 NPAS2 NR0B1 NR4A3 NRP1 OSM PHC1 PNLIPRP2 PPFIBP2 PPIA PPP1R7 PPP2R5D PRDM16 PSG3 PTPN22 RAB11FIP2 RGS9 SIGLEC8 SPICE1
TAF1D TAPBPL TMEM165 UCP3 ULK2 ZNF821

Down-regulated or lower (124):
ACAP1, DMAC2L, DRAM1, GBE1, CASP3, RAB3GAP1, GPX7, ABLIM1, CTF1, ANXA5, LIPA, PHGDH, HPRT1, DNAH17, HSPH1, EHMT1, ICAM1, MELK, GAPDH, ZNF586, ERAP1, DEPDC5, GNA12, SKIC2, EED,
SMNDC1, METRN, BASP1, GNAS, DAXX, LPGAT1, ATP2C1, EGFR, STAT5B, ARID5B, FTCD, CCND3, AMDHD2, ABCC8, BAD, RXYLT1, CLEC16A, MAP2K5, CDH10, CLK4, CCR9, ACTN2, BMP15, CEP85, CSH1,
OXA1L, DPP6, CXCR1, FFAR3, DEGS1, CHIC2, PSMD2, BUB1, CACNB1, COPZ1, BHLHE40, GOSR1, CDKN1C, KLHL21, CYLD, BTG3, CUL4B, ABCF1, JADE2, IGHM, ARHGEF40, JPT2, ARRB2, FAM149B1, PTK2B,
TMCO1, DNAJA3, CHI3L1, ADAM22, NNT, NOSIP, CCL5, HEG1, ARHGAP44, GYS1, ADH7, FOXC2, RAC2, ACTB, ANGPTL2, FAM13A, CASKIN2, CALU, HROB, AMACR, ARHGAP32, AOX1, ESR1, NPC1, EDA,
ADH5, NMT1, WASHC5, B3GALT1, EML3, C11orf71, COMT, AGK, FDFT1, DDT, ATP6V1C1, CTRL, HDGFL3, EIF4A1, SH3BP5, ASB1, KAT6A, ARHGAP25, GPR3, DNAJC4, ASPHD1, JMJD6, COPS7A, BNC2
